Gene set: Tolerogenic Lymphocytes Erythrocyte-Targeted Antigen GSE98590 4
Species: Mus musculus
Database: Enrichr library RNAseq Automatic GEO Signatures Mouse
Study: GSE98590
Set type: genes differentially expressed between conditions of a GEO RNA-seq study

Up-regulated or higher (250):
Litaf Ikzf2 Mpp1 Lgals1 Rad51 Gmnn Pbk Ctla4 Tnfsf14 Egr2 Ska1 Ppa1 Ect2 Tpx2 Exo1 Traip Mtfr2 Poc1a Prr11 Hmgn2 BC035044 Rad51ap1 Cenpi Slamf6 Poglut3
Cenpm Capg Spc25 Prim1 Dtl Tpi1 Kif23 Xcl1 Lig1 Marcksl1 Slbp Anxa2 2610318N02Rik Ptms Rrm1 Cd22 Aurkb Ccnf Ccnb2 Acot7 Gpr55 Cdca3 Tfdp1 Kif22 Cenph
Gapdh Myb Cdkn2c Nsl1 Spdl1 Asf1b Pmf1 Mcm6 Psen2 Hmmr Ung Cenpk Dut Cdc45 Lmnb1 Itih5 Cenpa Rfc3 Pola1 Cep55 Smc2 Serpinb6b Ncaph Nasp Tk1
Ppil1 Trpm1 Plp2 Bub1 Dera Irf4 Ybx3 Tipin Uhrf1 Hnrnpll Mcm2 Nuf2 Cdca7 Top2a Hmgb3 Snn Hells Slc29a1 Tns1 Tcf19 Diaph3 Cdk2 Spag5 Parpbp Ckap2
Tbc1d4 Mxd3 Cdca8 RP23-41B18.5 Dhfr Crtam Hat1 Incenp Nr4a3 Pclaf Sgo1 Txn1 Kif15 Plscr1 Casp3 Unc119 Ube2c E2f2 Arhgap19 Mmd Ccdc50 Ccl4 Cd83 Gm6750 Wdhd1
Fignl1 4930579G24Rik Kif18a Pals2 Gm13461 Capn3 Mcm10 Prdx4 Knstrn Plk4 Cd200 Aurka Ccne2 Kpna2 Phgdh Ckap2l Gins2 Ass1 Nt5dc2 Kif11 Prelid3b Prc1 Cdk1 Chaf1b Fhl2
Gen1 Ska3 Trip13 Ncapd2 Cks2 Cks1b Tmem154 Chst2 Tspan32 Cip2a Rrm2 Ptpn7 Birc5 H2az1 Ncapg Prim2 Kif4 Chek1 Gm13237 Ccnb1 Nrgn Sypl1 Rfwd3 Ccna2 Fabp5
Cenps Shmt1 Decr1 Mcm4 Adk Alyref Nsd2 Rfc5 Irag2 Hmgb2 Pdcd1 BC021614 Spc24 Izumo1r Ncapg2 Hpf1 Cdca5 Fanci Bcl2a1d Tacc3 Orc1 Fen1 Pimreg Mns1 Esco2
Plk1 Plxnc1 Arhgap11a Hivep3 Ccne1 Knl1 Batf Mcm5 Dlgap5 Itgb1 Cenpe Ezh2 Bub1b Mms22l Pgam1 Psat1 Mad2l1 Lag3 Pgk1 Kif20a Bcl2a1b Etfb Anp32b Kntc1 Stmn1
Rnaseh2b Rcc1 Depdc1a Mcm3 Cdc20 Dck Fbxo5 Rilpl2 Stk39 Shcbp1 Mcm7 Mki67 Cenpf Rfc4 Tyms Icos H2ax Endod1 Pcna Brip1 Nusap1 Tnfrsf9 Cenpp Ndc80 Kif2c

Down-regulated or lower (250):
Klf3, Sh3bp5, Pea15a, Amigo2, Mgat4a, Atn1, Gm15280, Trib2, Socs3, Kctd12, Nsd3, Sun2, Dnajb2, Rab6b, Eml5, Vopp1, Macir, Fam117a, Txnip, Bbc3, Treml2, Usp28, Ttyh3, Hid1, Tmem63a,
Gm11346, Skil, Znrf3, Rnf213, Bcl2, Pnpla7, Arhgef11, Slc16a10, Map3k14, Tgtp1, Zscan26, Stx2, Zswim6, Rcn3, Tdrp, Tasor2, Ppp3ca, Card6, Mturn, Adcy6, Arl4c, Plcxd2, Siah1a, Afap1, Resf1,
Dyrk2, Adrb2, Fam241a, Bcl9l, Vps37b, Appl2, Eif4a2, Fam234a, Ssh2, Rtn4rl1, Malt1, Gid4, Ptk2, Bltp3b, Lrig2, Dcun1d3, Ifngr2, Pnrc1, Gpr132, Ccr9, Klf13, Tent5a, Zfp318, Rapgef4, RP24-560O24.2,
Smarca2, Ears2, Hs3st3b1, Rara, Man2a2, Il6ra, Ifngr1, Hdac5, Mfhas1, Ppm1h, Eeig1, Itk, Smad5, Pde4d, Crim1, Ggt1, AI606181, Elovl7, Lrrc75b, Hs6st1, Rflnb, Cxcr4, Klhdc1, Insr, Dnajb14,
Irs2, Prrt1, Klf2, Ssbp2, Crebl2, Tsc22d3, Btbd19, Pag1, Slc17a9, Acvr1b, Slc25a23, Rabac1, Gm45234, Sema4f, Frmd4a, Irf2bpl, Lmo4, Smad7, Rras2, Slc12a7, Ighd, Slc49a4, Satb1, Ttc28, Slco3a1,
Rictor, Plekho1, Mylip, Otud1, Enc1, Tle1, Znrf1, Vipr1, Med13l, Thra, Gvin4, Ppp1r13b, S1pr1, Galnt6, F2rl1, Socs1, Clcf1, Sgk1, Sidt1, Pcmtd1, Tgfbr2, Vat1, Dtx1, Irf1, Jakmip1,
Actn2, Sema4b, Lpar6, Ranbp6, B4galt1, Pde2a, Rnf167, Rnf122, Pltp, Zfp652, Kcna2, Coro2a, Btg1, Nr1d2, Gpr146, Txk, Kif1b, Orai2, Itpr1, Kmt2c, Itpr2, Cnr2, Marveld1, Pik3r5, App,
Foxj2, Smurf1, Pde4b, Phf1, Lef1, Cyp4f13, Sgms1, Igfbp4, Prag1, Ski, Gm14519, Tgfbr3, Rora, Zbtb4, Pde3b, Ccpg1, Akt3, Timp2, Chst10, Plekha6, Il7r, Jaml, Pdlim4, BC030336, Matk,
Padi2, Xkrx, Ncf1, Vsir, Nacc2, Abca1, Pmepa1, Mctp2, Tnfrsf22, Itgae, Rarg, Epb41, Hvcn1, Pced1b, Adgrg5, Rgmb, Rhobtb2, Atg14, Filip1l, Smurf2, Acss2, Dennd3, Galnt10, Abhd15, Pkd1,
Dennd4c, Paqr7, Spsb1, Peli1, AIM1, Il18r1, AW011738, Slc16a5, Slc38a12, Cnn3, Arhgap5, Sos1, Tlr12, Cyb561d1, Bach1, Acss1, Gprasp1, Gm12185, Trim65, Frs2, Nfic, Ccr7, Fbxl12, Mtss1, Fgd3
